Organism: Homo sapiens
Source: Harmonizome dataset LINCS L1000 CMAP Signatures of Differentially Expressed Genes for Small Molecules
Set type: small molecule perturbation
Association: gene-small molecule associations by differential expression of gene following small molecule perturbation
Measurement: gene expression by L1000 assay

Increased expression (64):
1060P11.3, ADIPOQ, ADIRF, ADM, ANXA10, ASNS, ATF3, AZGP1, BACE2, CAV2, CD163, CD9, CDKN1A, CFD, DDIT4, DSP, DUSP1, EMP1, FABP4, FHL2, FOS, FOSB, FOSL1, GPM6B, GPRC5A,
HBEGF, HMOX1, IL1R2, INPP1, KCNK1, KLF4, KLK10, KRT19, KRT6B, LAMC2, LPL, MBNL2, MIR22HG, MT1E, MT1F, MT1G, MT1H, MT1HL1, MT1M, MT1X, MT2A, ODC1, PHLDA1, PLIN2, RBP4,
S100A2, S100P, SDC4, SFN, SLC7A11, SMAD3, SQSTM1, STC2, TES, THBD, TXNRD1, UPP1, VTCN1, XBP1

Decreased expression (16):
ALDH1A2, CA12, CCNB2, CCND2, CCNF, COL3A1, H2BC8, HOPX, MAF, MAOA, NEFH, NPY, PCLAF, PCNA, RGS2, TYMS

Gene list: BRD-K23673040_(Naphthalen-1-ylamino)-acetic acid [1-(5-nitro-furan-2-yl)-meth-(E)-ylidene]-hydrazide_HT29_6.0_h_10.0_um
